Gene list: Genes Down-Regulated In Brain Vs Spinal Cord Derived OPCs PMID30078729
Species: Homo sapiens
Database: Enrichr library HDSigDB Human 2021
Study: PMID:30078729
Set type: gene signatures collected for Huntington's disease research
Resource: https://www.hdinhd.org/

Genes (526):
A2M, ABCA2, ABCA8, ABCC4, ABLIM2, ACKR4, ACSL1, ACTA2, ADAM12, ADAMTS16, ADAMTS4, ADAMTSL1, ADAMTSL2, ADAMTSL4, ADAMTSL5, ADAP1, ADCY7, ADCY8, ADGRD1, ADH1A, ADH1B, ADH1C, ADRA1B, ADRA1D, ADRA2B,
ADSS1, AGPS, AJAP1, ALDH1A2, ALDH1A3, ALK, ANGPT4, ANKRD33B, ARG1, ARHGEF19, ARHGEF37, ARTN, ASB18, ASB2, ASPA, ATP13A5, ATP2A1, ATP2A3, ATP8B1, B3GALT5, B3GNT6, BACE2, BARHL1, BDKRB1, BDNF,
BEAN1, BMF, BMP2, BMP3, BTBD16, C1QC, C1QL2, C1QTNF3, CA3, CABP7, CACNA1A, CACNA2D3, CAPN5, CARD19, CARNS1, CASP12, CASZ1, CBLN1, CCDC187, CCL11, CCL13, CCL8, CCN4, CD200R1, CD200R1L,
CD83, CDC42EP2, CDH18, CDH8, CDKN1C, CDKN2A, CEL, CHODL, CHRM2, CHRNA5, CHST8, CILP, CILP2, CLDN1, CLDN11, CLDN14, CLDN19, CLRN1, CNKSR3, CNP, CNTN3, CNTN4, COL14A1, COL15A1, COL27A1,
COL2A1, COL4A3, COL6A5, COL8A1, COL8A2, COL9A1, COLEC11, COLGALT2, CORIN, CORO2B, CPA2, CPM, CPNE8, CPOX, CRISPLD2, CRTAC1, CRYAB, CSGALNACT1, CTNNA3, CXCL16, CYP27A1, CYP2J2, CYP2S1, DAAM2, DBX2,
DCHS2, DDIT4L, DEPTOR, DES, DGKB, DHRS3, DLK1, DLK2, DNAH17, DOCK8, DPEP1, DPT, DPYSL4, DRGX, DUSP15, EBF1, EBF2, EBF3, EFNA3, EHHADH, ELL2, EMCN, ENC1, EPHA1, EPHA10,
EPHA8, ERBB3, ESM1, ESR1, ESRP1, ESRRB, ETNK2, EVI2A, EXTL1, FAM89A, FBLN2, FBXO32, FER1L6, FGF1, FGF10, FGF5, FGFR2, FHDC1, FHL2, FHL3, FIGNL2, FLT3, FOXB1, FOXD3, FOXF1,
FOXL1, FRMD4B, GAB3, GALNTL6, GAMT, GAS7, GBX1, GBX2, GFRA3, GGCT, GJA3, GJC2, GJC3, GLI1, GLIS1, GLRA1, GNAT1, GPAT3, GPC3, GPR176, GPR22, GPR37, GPR62, GREB1L, GREM2,
GSN, HAPLN2, HAPLN4, HCK, HHIP, HMCN2, HOPX, HOTAIR, HOTAIRM1, HOXA-AS3, HOXA1, HOXA10, HOXA11-AS, HOXA13, HOXA2, HOXA3, HOXA4, HOXA5, HOXA6, HOXA7, HOXB13, HOXB2, HOXB3, HOXB4, HOXB5,
HOXB6, HOXB7, HOXB8, HOXB9, HOXC10, HOXC11, HOXC12, HOXC13, HOXC4, HOXC5, HOXC6, HOXC8, HOXC9, HOXD1, HOXD10, HOXD11, HOXD3, HOXD4, HOXD8, HOXD9, HS3ST3A1, HS3ST3B1, HS3ST5, HSD11B2, HSPA1A,
HSPA1B, HTR7, IGFBP5, IGFBP7, IGSF3, IL12RB1, IL15RA, IL17RB, IL23A, IL5, INF2, INSC, IRX2, IRX3, IRX5, ISL2, ISM1, ITGA9, ITGAD, ITGB4, ITGBL1, ITIH3, JAKMIP3, JPH2, KCNA4,
KCNAB1, KCNE4, KCNJ12, KCNJ18, KCNJ2, KCNJ8, KCNK13, KCNK3, KCNMB2, KIF6, KIRREL2, KLF5, KLHL1, KLHL14, KLK1, KNDC1, LAMP5, LBX1, LDLRAP1, LGI3, LGR5, LHX1, LHX3, LHX4, LIN28B,
LINGO1, LINGO2, LMO2, LMTK1, LRMDA, LRRC38, LSP1, LY6G6D, MAB21L2, MAL, MAN1A1, MATN1, MBL2, MC2R, MCTP2, MEIS1, MEOX1, MEOX2, MFAP5, MGP, MINAR1, MIR665, MISP3, MPZ, MTNR1A,
MTUS1, MYBPC1, MYO1D, MYO1E, MYO5C, MYOCD, MYOM2, MYRF, MYRIP, NDRG1, NEFH, NEFL, NELL1, NFASC, NGFR, NINJ1, NIPAL1, NIPAL4, NKX6-1, NKX6-2, NLRP5, NOD1, NOD2, NOTUM, NPBWR1,
NPHS1, NPTX1, NTRK1, ONECUT2, OPALIN, OTP, P2RY14, PABPC1L, PADI2, PAPPA, PAQR6, PARVB, PAX2, PAX3, PAX5, PAX8, PAX9, PDE8A, PDE8B, PDGFB, PDGFRL, PDLIM2, PDLIM3, PENK, PEX5L,
PI15, PI16, PIEZO2, PKD2L1, PLAG1, PLCH2, PLEKHA1, PLEKHG1, PLEKHG3, PLEKHH1, PLK3, PLP1, PLXDC1, PODN, POLR2D, POU4F1, POU4F2, PPP1R14A, PPP1R17, PPP2R2C, PRDM13, PRICKLE1, PRIMA1, PROSER2, PRPH,
PRR5L, PTCH1, PTGER4, PTGFRN, PTPRB, RAB37, RAMP3, RASA4, RASA4B, RBKS, RET, RFTN1, RGMB, RGS5, RHOJ, RIT2, RNF220, RUNX2, S1PR5, SACK1F, SCN10A, SCUBE1, SCUBE3, SCX, SEC14L1,
SEC16B, SEC31B, SEMA3C, SEMA3E, SEMA4D, SEPTIN4, SHISAL2B, SKAP1, SKAP2, SKOR1, SKOR2, SLC18A3, SLC22A3, SLC30A3, SLC35D3, SLC35F4, SLC45A3, SLC5A11, SLC6A2, SLC6A9, SLCO2B1, SLIT1, SMCO3, SMIM1, SMOC2,
SNCG, SNX15, SP7, SPOCK3, SPTB, SSH3, SSPOP, STAC, STAC2, STRA6LP, SYCP2, SYNE3, SYNJ2, SYNM, SYT2, SYTL2, SYTL4, TAC1, TAFA1, TBX2, TBX3, TCEA3, TCERG1L, TCF15, TENM3,
TENM4, TENT5A, TEX52, TGFBI, THSD4, THSD7A, THY1, TLL2, TLX3, TMC3, TMEFF2, TMEM117, TMEM132E, TMEM141, TMEM151A, TMEM163, TMEM182, TMEM255A, TMEM268, TMEM63A, TMIE, TMOD1, TMTC1, TNMD, TNNI1,
TNXA, TNXB, TPD52, TPPP, TPPP3, TPRN, TRAF3IP2, TRIM36, TSPAN17, TSPAN2, TTC6, TUNAR, UBAP1L, UNC5B, UNCX, VSIR, VSX2, WNT3, WNT6, YPEL2, ZBTB7B, ZMYND15, ZNF503, ZNF648, ZNF804A,
ZPLD1
